Organism: Homo sapiens
Source: Harmonizome dataset Tahoe Therapeutics Tahoe 100M Perturbation Atlas
Set type: drug perturbation
Association: gene-drug perturbation associations by differential expression of gene following drug perturbation
Measurement: gene expression by RNA-seq

Increased expression (100):
GAPDH, ITPR2, AKAP12, PDE4D, YBX3, THSD4, MCL1, ACTG1, VCL, NF1, PDE10A, IFI6, TAS2R14, EIF4G3, PDLIM5, ATXN1, HLA-B, PRH1, ZBTB20, INTS6, MT2A, AEBP2, WNT2B, ZCCHC7, KTN1,
ERC1, DOCK5, AGAP1, NIPBL, EML4, ITGB1, TPT1, FNDC3B, CDK17, RIMS2, HERC4, ARPC2, WWOX, MTHFD1L, RYR3, PPP6R3, MDGA2, TMSB10, HNRNPA1, RABGAP1L, HSPA5, RAD51B, RERE, PRELID2, WWTR1,
UBC, IGF2, EXOC4, PYGL, USP34, AFF3, IMMP2L, TRA2A, BIRC6, MACF1, PTPRN2, MBD5, SSH2, HNRNPA2B1, TRIO, RPS21, DST, CAPRIN2, RPL37, HOMER1, WDPCP, TRIP12, TPM2, NCOA7, ELL2,
TANC2, PTK2, SAMD4A, SVIL, MYL12B, TPI1, GSTP1, NUCKS1, GNAS, STAT3, TRAPPC9, BAZ2B, TFPI, RRM2, CUX1, ZSWIM6, YWHAE, ASH1L, MYL12A, H3-3B, TUBA1B, CLTA, SUPT3H, MIDN, MAP3K20

Decreased expression (100):
TXNRD1, PABPC1, TFPI2, SLC2A3, RTN4, TFRC, RPS6, HSP90AB1, CAPZA1, HSPD1, RPS27, RPLP1, PDIA3, SLC38A2, GPHN, STAT1, MATR3, POLR2A, TPM3, KPNA4, RB1CC1, HSP90B1, EEF2, MARCHF4, ADAM17,
MAP3K14, CCT4, EIF4B, RAD21, EIF2AK1, OGA, P4HB, ETS1, MKI67, TAB2, PPFIA1, RUSC2, VIM, RPS8, BBX, ERBIN, GARS1, PHLDA1, CEP95, PRKRIP1, XPO1, PCBP2, UBE2D3, PLSCR1, PHIP,
YBX1, EGR1, DDX1, RPL4, CAMKMT, KLF7, PDIA6, CHD4, DOCK3, CCND2, IMMT, TUT4, EIF2S2, KLF10, NEK7, CALM2, XPO7, IKBIP, PAICS, ZMYM2, PLEKHA5, PALS2, SCAF11, ANO6, CTTNBP2NL,
RNF38, DDX17, FHL2, TP53BP2, ARF4, BRWD3, RPL35, MAP3K2, MAP1LC3B, ANXA5, ITFG1, CMAS, VDAC1, SRGAP1, TWF1, YWHAZ, EIF3A, IARS1, ADAM9, LIMA1, AHNAK, WDR45B, KDM3A, SNU13, RPIA

Gene set: Ciclopirox_NCI-H23
Ciclopirox perturbation in NCI-H23 cell line (Tahoe Therapeutics)
